Organism: Homo sapiens
Source: Enrichr library LINCS L1000 Chem Pert
Set type: genes differentially expressed after treatment with a drug or compound
Resource: https://clue.io/

Up-regulated or higher (15):
- AHCYL2 (adenosylhomocysteinase like 2)
- ALDH3A2 (aldehyde dehydrogenase 3 family member A2)
- ANK2 (ankyrin 2)
- C6orf62 (chromosome 6 open reading frame 62)
- COCH (cochlin)
- INF2 (inverted formin 2)
- ITGB3 (integrin subunit beta 3)
- LOX (lysyl oxidase)
- NR2F6 (nuclear receptor subfamily 2 group F member 6)
- ST3GAL6 (ST3 beta-galactoside alpha-2,3-sialyltransferase 6)
- VPS26C (VPS26 endosomal protein sorting factor C)
- WNT7A (Wnt family member 7A)
- WSB2 (WD repeat and SOCS box containing 2)
- ZSCAN18 (zinc finger and SCAN domain containing 18)
- ZSWIM1 (zinc finger SWIM-type containing 1)

Down-regulated or lower (21):
- ADAMTS9 (ADAM metallopeptidase with thrombospondin type 1 motif 9)
- ANKRA2 (ankyrin repeat family A member 2)
- ASAP2 (ArfGAP with SH3 domain, ankyrin repeat and PH domain 2)
- BBIP1 (BBSome interacting protein 1)
- BBLN (bublin coiled coil protein)
- BNC2 (basonuclin zinc finger protein 2)
- CACYBP (calcyclin binding protein)
- CHN2 (chimerin 2)
- FASTKD2 (FASTK mitochondrial RNA regulator 2)
- GPR65 (G protein-coupled receptor 65)
- HNRNPH2 (heterogeneous nuclear ribonucleoprotein H2)
- IFT81 (intraflagellar transport 81)
- LDAH (lipid droplet associated hydrolase)
- PLSCR1 (phospholipid scramblase 1)
- POLD4 (DNA polymerase delta 4, accessory subunit)
- SATB1 (SATB homeobox 1)
- SPDL1 (spindle apparatus coiled-coil protein 1)
- TIMELESS (timeless circadian regulator)
- TRIB3 (tribbles pseudokinase 3)
- TSPAN3 (tetraspanin 3)
- VAV3 (vav guanine nucleotide exchange factor 3)

Gene list: CPC004 PC3 6H-trimetozine-10.0
